Organism: Homo sapiens
Source: Harmonizome dataset Carcinogenome Chemical Perturbation Carcinogenicity Signatures
Set type: small molecule perturbation
Association: gene-small molecule perturbation associations by differential expression of gene following small molecule perturbation
Measurement: gene expression by L1000 assay

Increased expression (14):
COMP, ACAA1, AGR2, SPAG4, ADO, GET1, AGL, ANO10, ACTA2, IKBKE, MYLK, E2F2, CIAO3, WIF1

Decreased expression (11):
- HMG20B (high mobility group 20B)
- BASP1 (brain abundant membrane attached signal protein 1)
- NT5DC2 (5'-nucleotidase domain containing 2)
- TENT4A (terminal nucleotidyltransferase 4A)
- DSG2 (desmoglein 2)
- SLC7A5 (solute carrier family 7 member 5)
- MFSD12 (major facilitator superfamily domain containing 12)
- MT1X (metallothionein 1X)
- CBR3 (carbonyl reductase 3)
- PIP5K1C (phosphatidylinositol-4-phosphate 5-kinase type 1 gamma)
- PMM2 (phosphomannomutase 2)

Gene set: CRCGN016_MCF10A.WT.HP_24H:F11
eugenol 33.49 um perturbation at 24 h in MCF10A.WT.HP (Carcinogenome)
